LJP009 MCF7 24H-KIN001-127-10
Homo sapiens, Enrichr library LINCS L1000 Chem Pert

Set type: genes differentially expressed after treatment with a drug or compound
Resource: https://clue.io/

Up-regulated or higher (116):
- ACKR3 (atypical chemokine receptor 3)
- ADAMTS1 (ADAM metallopeptidase with thrombospondin type 1 motif 1)
- AGR2 (anterior gradient 2, protein disulphide isomerase family member)
- AQP3 (aquaporin 3 (Gill blood group))
- ARHGEF3 (Rho guanine nucleotide exchange factor 3)
- ARL6IP5 (ARF like GTPase 6 interacting protein 5)
- BNIP3L (BCL2 interacting protein 3 like)
- BTG1 (BTG anti-proliferation factor 1)
- CCDC92 (coiled-coil domain containing 92)
- CCNG2 (cyclin G2)
- CD9 (CD9 molecule)
- CDK19 (cyclin dependent kinase 19)
- CDKN1A (cyclin dependent kinase inhibitor 1A)
- CFD (complement factor D)
- CHGB (chromogranin B)
- CSGALNACT1 (chondroitin sulfate N-acetylgalactosaminyltransferase 1)
- CST1 (cystatin SN)
- CTSA (cathepsin A)
- DDIT4 (DNA damage inducible transcript 4)
- DNAJC12 (DnaJ heat shock protein family (Hsp40) member C12)
- DSP (desmoplakin)
- DUSP1 (dual specificity phosphatase 1)
- DUSP4 (dual specificity phosphatase 4)
- DUSP5 (dual specificity phosphatase 5)
- ERBB3 (erb-b2 receptor tyrosine kinase 3)
- FABP4 (fatty acid binding protein 4)
- FOSL1 (FOS like 1, AP-1 transcription factor subunit)
- FOXO4 (forkhead box O4)
- GADD45A (growth arrest and DNA damage inducible alpha)
- GALNT7 (polypeptide N-acetylgalactosaminyltransferase 7)
- GATA3 (GATA binding protein 3)
- GDF15 (growth differentiation factor 15)
- GNB5 (G protein subunit beta 5)
- GNS (glucosamine (N-acetyl)-6-sulfatase)
- GOLGA8A (golgin A8 family member A)
- GOLGA8B (golgin A8 family member B)
- GRN (granulin precursor)
- GSN (gelsolin)
- H2AC25 (H2A clustered histone 25)
- H2AC6 (H2A clustered histone 6)
- H4C8 (H4 clustered histone 8)
- HMGCS1 (3-hydroxy-3-methylglutaryl-CoA synthase 1)
- HMOX1 (heme oxygenase 1)
- IDH1 (isocitrate dehydrogenase (NADP(+)) 1)
- IFI6 (interferon alpha inducible protein 6)
- IL32 (interleukin 32)
- IRS1 (insulin receptor substrate 1)
- IRS2 (insulin receptor substrate 2)
- ITGA6 (integrin subunit alpha 6)
- ITGB5 (integrin subunit beta 5)
- JAG1 (jagged canonical Notch ligand 1)
- JUNB (JunB proto-oncogene, AP-1 transcription factor subunit)
- KRT13 (keratin 13)
- KRT14 (keratin 14)
- KRT6B (keratin 6B)
- LDOC1 (LDOC1 regulator of NFKB signaling)
- LY6D (lymphocyte antigen 6 family member D)
- LYZ (lysozyme)
- MMP7 (matrix metallopeptidase 7)
- MXI1 (MAX interactor 1, dimerization protein)
- MYO6 (myosin VI)
- NEDD9 (neural precursor cell expressed, developmentally down-regulated 9)
- NFKBIA (NFKB inhibitor alpha)
- NR4A2 (nuclear receptor subfamily 4 group A member 2)
- NRCAM (neuronal cell adhesion molecule)
- NRIP1 (nuclear receptor interacting protein 1)
- OSR2 (odd-skipped related transciption factor 2)
- PALLD (palladin, cytoskeletal associated protein)
- PBXIP1 (PBX homeobox interacting protein 1)
- PDCD4 (programmed cell death 4)
- PIK3IP1 (phosphoinositide-3-kinase interacting protein 1)
- PINK1 (PTEN induced kinase 1)
- QPCT (glutaminyl-peptide cyclotransferase)
- RAI2 (retinoic acid induced 2)
- RAP1GAP (RAP1 GTPase activating protein)
- RGL2 (ral guanine nucleotide dissociation stimulator like 2)
- RHBDF1 (rhomboid 5 homolog 1)
- RND3 (Rho family GTPase 3)
- RPL31 (ribosomal protein L31)
- RRS1 (regulator of ribosome synthesis 1)
- SAT1 (spermidine/spermine N1-acetyltransferase 1)
- SC5D (sterol-C5-desaturase)
- SCUBE2 (signal peptide, CUB domain and EGF like domain containing 2)
- SERINC5 (serine incorporator 5)
- SERPINB1 (serpin family B member 1)
- SESN1 (sestrin 1)
- SGK1 (serum/glucocorticoid regulated kinase 1)
- SH3BGRL (SH3 domain binding glutamate rich protein like)
- SLC12A2 (solute carrier family 12 member 2)
- SMAD3 (SMAD family member 3)
- SPATA20 (spermatogenesis associated 20)
- SPINK2 (serine peptidase inhibitor Kazal type 2)
- SPRR1A (small proline rich protein 1A)
- SPRR1B (small proline rich protein 1B)
- SQSTM1 (sequestosome 1)
- SRRM2 (serine/arginine repetitive matrix 2)
- ST6GALNAC2 (ST6 N-acetylgalactosaminide alpha-2,6-sialyltransferase 2)
- STC2 (stanniocalcin 2)
- TACSTD2 (tumor associated calcium signal transducer 2)
- TBC1D9 (TBC1 domain family member 9)
- TBX3 (T-box transcription factor 3)
- TFAP2A (transcription factor AP-2 alpha)
- TFAP2B (transcription factor AP-2 beta)
- TFF1 (trefoil factor 1)
- TLR4 (toll like receptor 4)
- TPP1 (tripeptidyl peptidase 1)
- TRIM16 (tripartite motif containing 16)
- TRIM8 (tripartite motif containing 8)
- TSC22D3 (TSC22 domain family member 3)
- TSKU (tsukushi, small leucine rich proteoglycan)
- TXNIP (thioredoxin interacting protein)
- WDR45 (WD repeat domain 45)
- YPEL5 (yippee like 5)
- ZMYM2 (zinc finger MYM-type containing 2)
- ZNF185 (zinc finger protein 185 with LIM domain)
- ZNF91 (zinc finger protein 91)

Down-regulated or lower (152):
ADISSP, AGT, ANOS1, ASF1B, ASPM, ATAD2, AURKB, AUTS2, BDH1, BIRC5, BRCA1, BTG3, C3, CA2, CA9, CCNA2, CCNB2, CCNE2, CCNF, CDC20, CDC6, CDCA8, CDK1, CDKN3, CDT1,
CENPM, CENPN, CENPU, CEP55, CHEK2, CIT, CKS1B, CLC, CMC2, CSE1L, DCK, DEPDC1, DHFR, DLGAP5, DLK1, DSCC1, DTL, EIF1AX, EIF5, ENC1, FABP7, FANCG, FANCI, FEN1, FERMT2,
FOXM1, GGCT, GGH, GINS1, GINS2, GPX3, GTSE1, H4C3, HELLS, HMMR, HSPA14, HSPD1, IMPA2, ITGAE, KIF11, KIF14, KIF15, KIF20A, KIF4A, LAPTM4B, LIG1, LMNB1, LOX, MAD2L1, MCAM,
MCM10, MCM2, MCM3, MCM4, MCM5, MCM6, MELK, MKI67, MRPS2, MT1M, MYBL2, NCAPG, NCAPG2, NCAPH, NDUFAB1, NEK2, NMU, NNMT, NUSAP1, OIP5, PBK, PCLAF, PCNA, PID1, PIMREG,
PLCXD1, PLK1, POLE2, POP4, PPIF, PRC1, PRG2, PRIM1, PTTG1, RACGAP1, RAD51AP1, RAD51C, RAD54B, RANBP1, RFC3, RFC4, RPA3, RRM1, RRM2, SELENOW, SERPINA1, SHCBP1, SIVA1, SKP2, SLC16A3,
SMC2, SNRNP25, SNRPA1, SNRPB, SPC25, STMN1, STOML2, TACC3, TFDP1, TIMELESS, TIMM10, TIPIN, TK1, TMEM38B, TMPO, TMSB15A, TMX2, TOP2A, TPX2, TRIP13, TTK, TYMS, UBE2C, UBE2S, VDAC1,
YKT6, ZWINT
